Organism: Homo sapiens
Source: ChEA3 benchmark signatures
Content: genes that go down after a single transcription factor is knocked out, knocked down or overexpressed (GEO study)

Genes (272):
ABCA12, ADIRF, ALDH3B2, ALYREF, ANLN, ANXA9, APOD, APOL3, ASF1B, ASPM, ASS1, ATAD2, ATIC, AURKA, B3GALNT1, BAMBI, BIRC5, BRCA2, BUB1B, BUB3, CA2, CALML5, CBR3, CCDC83, CCNA2,
CCNB1, CCND1, CCNE2, CDC20, CDC42EP5, CDC6, CDC7, CDCA2, CDCA3, CDCA4, CDCA5, CDCA8, CDK1, CDKN3, CELSR2, CENPA, CENPE, CENPF, CENPH, CENPK, CENPM, CENPQ, CENPU, CENPW, CEP55,
CHEK1, CIP2A, CKMT1A, CKS1B, CLIC3, CMSS1, CRYBG1, CTSS, DARS2, DBF4, DCXR, DDIAS, DEGS1, DEPDC1, DEPDC1B, DHFR, DHRS2, DKK1, DLGAP5, DNA2, DNAJC9, DOK7, DTL, DUT, E2F8,
EFHD1, EGR3, EID1, ELAPOR1, ELOVL7, EXO1, FANCI, FBL, FBXO5, FEN1, FOXM1, FREM2, FXYD3, GEN1, GGCT, GGH, GINS1, GLRX, GMNN, GNPNAT1, GPD2, GSTO1, GTF2H2, H1-0, H2AZ2,
HAUS1, HILPDA, HJURP, HMGB1, HMGB2, HMGN3, HMMR, HSD17B11, IFI44L, ISG20, ISOC1, ITGB3BP, ITPRID2, KIF11, KIF14, KIF15, KIF18A, KIF18B, KIF20A, KIF22, KIF23, KIF2C, KIF4A, KNSTRN, KNTC1,
KRT81, LMNB1, LRRC58, LY6E, MAD2L1, MASTL, MCF2L2, MCM10, MCM2, MCM3, MCM4, MCM5, MCM6, MCM7, MELK, MIS18A, MKI67, MND1, MRPL13, MRPS28, MSH2, MSMB, MT1F, MT1H, MT1HL1,
MT1X, MT2A, MTERF3, MTHFD1, MYBL2, NCAPG, NCAPG2, NCAPH, NDC80, NDUFA9, NEIL3, NEK2, NEMP1, NET1, NHP2, NMD3, NRCAM, NTHL1, NUDT1, NUF2, NUP107, NUSAP1, OIP5, ORC3, PBK,
PCNA, PDGFRL, PDZK1, PIK3CB, PKIB, PLAAT4, PLEKHF2, PLK1, PLK4, POLE2, PRC1, PREX1, PRIM1, PRKAR2B, PRLR, PROCR, PSMB10, PSRC1, PTBP2, PTTG1, PTTG3P, RACGAP1, RAD51AP1, RAD54B, RAPH1,
RET, RFC2, RFC3, RFC4, RFC5, RHPN2, RMI2, RNASEH2A, RPA1, RPA3, RPL39L, RRM1, RRM2, RUMY4, RUVBL1, S100A12, S100A7, S1PR3, SACK1D, SETP4, SGK3, SGO2, SHCBP1, SHH, SKA1,
SKA3, SLC10A4, SLC15A3, SLC16A2, SLC16A4, SLC22A5, SLC39A6, SLC51A, SLC6A14, SMC2, SMC4, SNRNP25, SPAG5, SPC25, SPDL1, SPIN4, SQOR, STIL, SULT2B1, SYTL5, TENT5C, TFAP2C, TK1, TLR3, TMEM97,
TMPO, TOMM5, TOP2A, TPX2, TREX2, TRIP13, TROAP, TTK, TYMS, UBE2C, UBE2S, UBE2T, UGDH, UHRF1, VAV3, VRK1, WDHD1, XAF1, ZNF367, ZNF706, ZWILCH, ZWINT

Experiment: TFAP2C KD HUMAN GSE15481 CREEDSID GENE 2968 DOWN
